Gene list: Imiquimod (hydrochloride)_MIA PaCa-2
Species: Homo sapiens
Database: Harmonizome dataset Tahoe Therapeutics Tahoe 100M Perturbation Atlas
Description: Imiquimod (hydrochloride) perturbation in MIA PaCa-2 cell line (Tahoe Therapeutics)
Set type: drug perturbation
Association: gene-drug perturbation associations by differential expression of gene following drug perturbation
Measurement: gene expression by RNA-seq

Increased expression (100):
EEF2, HSP90AB1, RACK1, RPL3, POTEF, NPM1, SLC4A7, ERRFI1, SRRM2, HNRNPH1, RPL23, SCD, RAI1, HSP90AA1, MKI67, HSPA8, MYH9, TMSB4X, RPL4, HNRNPU, ARRDC3, UBAP2L, TPM3, PLK2, YWHAQ,
SERPINA3, HMGA1, ILF3, SZRD1, BNIP3L, GPRC5A, YBX1, MCL1, YWHAG, CSDE1, EIF4G1, FXR1, RPL11, UBC, CAMTA1, RPL37, NUP58, CENPF, PKM, NCKAP1, SET, TOP2A, SOD2, DNAJC5, DDX41,
CKAP2, PRRC2A, RNF145, RPL21, F2R, PTP4A2, TPI1, HNRNPA1, ZFP36L1, PRRC2B, RPS3, PCBP2, PNN, SLC25A5, PLEC, EEF1A1, XPO1, GNPDA1, SLK, HMGB2, YWHAE, HDGF, RPS12, DOCK11, TNIP1,
CNBP, CNOT1, PIAS2, HLA-A, ANP32B, RPL8, NCOR2, HSPA4, ESYT2, PYGL, MSN, FUBP1, BEGAIN, KLC1, CSNK1A1, EEF1G, ANKRD36, RAD23B, CASC3, ELOVL5, TAPBP, WDR43, LOC112694756, AHCTF1, ENO2

Decreased expression (100):
GAPDH, HSP90B1, PSD3, VIM, CD44, HSPA5, SMURF2, TP63, DLG1, WARS1, IMMP2L, SRGAP1, RUNX1, ACTG1, EHBP1, DST, STAT1, TMSB10, RIGI, TM4SF1, SP100, TPT1, JMJD1C, ASAP1, SPAG9,
IFIH1, HLA-B, RABGEF1, FBXO11, NPAS2, DPYD, ZBTB38, ZC3HAV1, BPTF, CANX, HDAC9, DDX60L, PARP14, BIRC6, MCTP1, ZDHHC14, PLSCR1, GCLM, TXNRD1, MT1E, TFPI, NFAT5, CFAP299, WSB1, BICD1,
SLCO1B3, USP34, RPLP1, RAB7A, SERPINE1, NF1, ASH1L, TNFRSF10D, MT2A, PMP22, EXOC4, ARIH1, MAP1LC3B, ZNFX1, ANKIB1, SDC4, GBE1, PHLDB2, BRAF, EIF2AK2, SEMA3C, ANXA2, MT1X, JUN, SEMA3A,
BABAM2, CADM2, CDK13, EMP1, PNPT1, ANXA1, ERC1, CMIP, GLG1, ZSWIM6, GOLGB1, RAD51B, ZMYND8, ANKRD28, AP3B1, NFE2L2, TRIM56, RPL38, P4HB, ANKHD1, SMYD3, KDM2A, PRKRIP1, KPNB1, FMNL2
